Gene list: lithocholic acid-3433
Species: Homo sapiens
Database: Harmonizome dataset CMAP Signatures of Differentially Expressed Genes for Small Molecules
Set type: small molecule perturbation
Association: gene-small molecule associations by differential expression of gene following small molecule perturbation
Measurement: gene expression by microarray

Increased expression (97):
RPL10L, EXOC7, PEX5, SLCO2A1, SCAPER, GRB7, CTNNBIP1, XYLT1, MINK1, FBLN1, RYR2, AP1S2, CATSPERZ, LOC390998, CAMK2G, FGF22, PIK3IP1, TAT, ING2, WNK1, MAST3, AMPD3, ALDOB, CDKN2A, IPO5,
GCNT4, PCNX2, COX6A2, TMEM259, MTSS2, CCKAR, TGM2, MR1, ARHGDIA, QPCTL, DOC2A, VGF, PCDHB13, GIPR, GPER1, MMP3, ISG20L2, ZC2HC1C, APBB2, APOD, GAS6, TK2, DCN, MMP16, PAWR,
POMT2, SND1-IT1, FUT7, FNDC3A, CYLD, TIAM2, CCRL2, ANKRD2, IKZF1, NME5, CRYGC, KHSRP, ABCB6, SOCS1, SPAM1, ACTG2, ZNF253, PLPP3, TSGA10, MAPK14, CD82, LGALS3BP, SERPINF1, ALDH1L1, SUGP1,
SCRN3, MAGOH2P, LPCAT4, MRPS14, ALPG, CRYBB2P1, PLCB3, SPTBN2, LOC647070, GAMT, PDE8B, IL22, ASAP3, HIPK2, IRF2BP1, TDRD1, HIVEP2, FOXN2, EML2, HOXC5, PARVA, TRIM21

Decreased expression (98):
MAN2B1, ATF7IP2, ARHGEF16, ARHGEF3, HIRA, RAD54L, STAG3, CNP, HOOK1, SMPD2, ZNF91, GTF2H3, TIMM50, SLC6A14, CAMTA2, PTPN13, RGP1, EFNA3, FAM114A2, WDR4, RCOR3, ACTN4, MTCL1, ARHGAP5, GNL3LP1,
IRF6, PC, SLC37A1, ZNF721, SMARCAL1, MRPL2, LINC00339, MACO1, POLR1HASP, CCNE1, GINS4, TRMT2B, SGK1, ZNF350, FBRS, BBS7, STAG3L4, LMBR1L, ANKZF1, GCA, BRAF, H2AC11, SMAD7, PARP16, TRAIP,
DDX6, FBXW12, IREB2, RAB33B, SSR3, GTF2IRD1, ZSCAN9, EEIG1, PHF21A, TBL1XR1, DNAJB2, ZBED1, WDR76, FGGY, ZNF280D, KLHL36, ZKSCAN3, FEM1C, SLC38A12, TRAPPC6A, FAM53B, ZNF652, ZNF282, CDC7, KLHL26,
SEZ6L2, PPIP5K1, RFWD3, DENND4A, ZNF516, LIG4, NBEAL2, NSD1, XRCC2, ATAD5, PCDHB3, PANK4, PCSK7, LNPEP, VWA1, UBXN6, RIN2, DVL1, HGSNAT, ENO2, PPP1R3C, MED24, WBP2
